Organism: Homo sapiens
Source: Harmonizome dataset LINCS L1000 CMAP CRISPR Knockout Consensus Signatures
Set type: gene perturbation
Association: gene-gene associations by differential expression of gene A following perturbation of gene B
Measurement: gene expression by L1000 assay

Increased expression (250):
SFRP1 NPY1R CXCL12 HBB FIS1 FXYD3 EIF5A DAXX JCHAIN CDCA4 IFITM1 CLIC5 TXNDC9 STOM RSAD2 ADIRF MPO PRDX2 SLC30A1 PPP2R3C KRCC1 NLGN4X LMO2 DCN GYPC
LGALS13 MSLN ESR1 VCAN HBD TSPAN8 S100A9 SELL C7 NUP37 ADD3 LUM LXN HERC5 IFI16 METRN HSBP1 CA2 SPON1 EAPP DCXR NUDT9 SORL1 ATRAID GAS1
SPARC AKAP7 MME XPO7 CFI ECM2 MT1E TCIM SLC1A1 DNAJA3 ELANE AHSP GPX1 ADH5 PSMA6 PLK1 CNIH1 MRPL42 TCF21 NDN RPS5 MAT2B EEF1A2 ISG20 PEX2
ISG15 CSGALNACT1 HIGD1A IFIT1 IFRD2 NAT1 GGH TFPI ANXA1 LSM1 LAGE3 GULP1 ABCA8 MT1F EPCAM CKS2 DCUN1D1 SERPINA3 COL14A1 SERPINB9 ARID4A RCN2 S100A12 LY96 THBS1
MT2A CD59 TSPAN13 GABARAPL2 ERGIC2 POLE2 DAZAP2 CAPZA2 CLDND1 ASF1A SELENOT GSTO1 TACSTD2 FRZB CADPS2 RRS1 FGF13 CHRDL1 BTG3 TNFSF10 ANKRD6 SLC35A3 MT1H GREB1 ADO
PON2 TAC1 PBK DCTN4 SFRP4 SERPINA1 KRT19 MRPL19 STK10 ESRP1 SYT1 PSAT1 OGN EPB42 CNOT8 IFI27 UBE2E1 RNF11 TRIM22 RUVBL1 MDK PDCD10 DMAC2L IFI30 SKIC8
OLFML3 GOLT1B GEMIN2 FEZ1 SELENBP1 ADH1B OIP5 CCK ASNSD1 PNO1 DCPH1 FABP5 GREM1 PRIM1 ERLIN2 CDH1 MT1G MYBL1 RESF1 HOXB2 FBLN5 AP1S1 SIAH2 LIPT1 ALAS2
PFDN5 CTSS ATG5 HSD11B1 IL15 TBPL1 ZFAND1 PTGIS PHLDA1 GPM6B SLC4A4 HAT1 SLC35A5 PSME1 BEX4 FOLR1 MOB4 IFIT3 SORD IFITM2 GTF2E1 PLAT TMEM106B SSBP1 ETNK1
CCNA2 EGR3 RLIG1 MYO1C GEMIN6 COMMD10 OSGEPL1 MT1HL1 HMBS CRABP2 KIF18A SLC12A1 RAB21 STXBP2 HOXC6 GTF3A AQP1 TMEM50B CRIP2 DCK PLN PIGC CHEK2 TFDP1 IGF2BP3
XK TMEM70 MRPS7 TNFAIP6 TRAM1 ATG3 EIF5 CCNG1 TFAP2C RPS26 PSMC3 RPP40 MMP1 ASH2L TSPAN1 FKBP14 SERPINA5 CPOX ZDHHC6 ADI1 UNC50 TM2D1 MXI1 UGT2B28 LACTB2

Decreased expression (249):
ABCC3, AKR1C2, SNX7, COL9A2, DDAH1, VEGFA, FCGBP, HS2ST1, BASP1, SOX9, IPO13, AGAP1, NDRG1, NRCAM, CA12, AKR1C1, SPRED2, TXLNA, TGFBI, MBL2, NAV2, BIK, PMP22, HSPB1, ZNF91,
SRC, KRT14, WDR7, TIMP3, PHACTR2, HMGCS1, PEG10, MYH9, UBR4, RRBP1, SETBP1, MGLL, SMAD7, IGSF3, TLN1, LIMCH1, SYNJ2, KIF5B, MAP7, TNS3, SIK1, RXRA, PKM, PXN, SPATA20,
NBPF10, DMXL2, JUNB, TUBB2A, SPRY1, ZSWIM8, ANGPTL4, ZZEF1, SNRNP70, ALDH3A2, EHD2, CDC42EP1, ZNF395, MICAL1, PLXNA1, RPRD2, THBS4, DLGAP4, NVL, ATP6V1D, SLIT2, DEGS1, ABCA2, PMM2, SPRY2,
ABCG1, LYN, CNTN1, INHBB, SLC9A1, RTN2, DGCR8, DMPK, MYO10, RXYLT1, CTSZ, DYNC1LI2, MINK1, PLCB3, A2M, TARS1, MMP12, MYO6, AKR1B10, DYNLL1, ARAP1, IGF2R, ENAH, EFNB2, AKAP8,
SLC29A1, ABHD2, SLC4A2, PTK2B, SLC2A6, TRIO, CNPY3, CD84, STAB1, SIX2, CXCL1, NSMF, TBC1D8, SENP6, PLOD2, BPIFA1, LSS, SH3BP4, SPRY4, CYB5R3, CYTH1, MLPH, PCDH9, RPS4Y1, AHCYL1,
DGS2, PLD3, SHB, TPCN1, GTF3C1, RIN2, ACADVL, GNA11, MLEC, CD163, MEIS2, AMOTL2, ATP11B, COL4A5, KCNJ2, CX3CR1, JAG1, MARCHF6, AKAP9, CCDC86, PRUNE2, MAP1B, WWC3, DENND2B, DST,
KYNU, MAPK8IP3, NAPA, NCOR2, BLNK, CLIP2, DROSHA, AGR2, TUBB2B, BCAT2, ARID1A, ATP7A, SLCO2B1, RBPJ, HMOX1, TRIB3, BRD4, NUMA1, SLC7A11, RAPSN, CADM1, LIMA1, CRYBG3, EIF4G3, WIZ,
ABL1, ITPKB, IGHMBP2, BRD2, GOLIM4, MEST, ADCY1, RAB8A, BCL3, HLA-DQA1, KCTD14, AKAP13, CUL7, INPPL1, GGA1, TMEM184B, GSDME, RGS16, SERPINB2, ZFHX3, STK39, INAVA, EVI5, SAFB2, SAMD4A,
ZIC1, ZNF266, EFHD2, MED15, PNMA2, VASP, TTC38, AMPD3, EML3, NECTIN2, RBCK1, INSR, KHSRP, OS9, LRP1, PLAAT3, CTSH, TULP4, KDM3A, EPHA2, VPS13B, FBN2, DNMBP, SLC23A2, CKM,
CREB3L2, ACTN1, NPC1, COCH, GALNT1, DNAJB2, PLPP3, ST3GAL5, RNF19B, AP3D1, CS, ROCK1, SWAP70, ERBB3, AUTS2, DAPK3, ITGB4, SERPINB5, LYST, PTP4A3, COLEC12, HIP1R, RTN3, MVP

Set: ACVR1
activin A receptor, type I. Activins are dimeric growth and differentiation factors which belong to the transforming growth factor-beta (TGF-beta) superfamily of structurally related signaling proteins. Activins signal through a heteromeric complex of receptor serine kinases which include at least two type I ( I and IB) and two type II (II and IIB) receptors. These receptors are all transmembrane proteins, composed of a ligand-binding extracellular domain with cysteine-rich region, a transmembrane domain, and a cytoplasmic domain with predicted serine/threonine specificity. Type I receptors are essential for signaling; and type II receptors are required for binding ligands and for expression of type I receptors. Type I and II receptors form a stable complex after ligand binding, resulting in phosphorylation of type I receptors by type II receptors. This gene encodes activin A type I receptor which signals a particular transcriptional response in concert with activin type II receptors. Mutations in this gene are associated with fibrodysplasia ossificans progressive. [provided by RefSeq, Jul 2008] (NCBI Entrez Gene Database, 90)
Link: https://ncbi.nlm.nih.gov/gene/90
